MGS1014 Murine C2C12 myotube 24h diff E1A dedifferentiation induction v control GSE28457
Mus musculus, Enrichr library SysMyo Muscle Gene Sets

Study: GSE28457
Set type: genes differentially expressed in disease samples or models against controls
Resource: http://sys-myo.rhcloud.com/

Down-regulated or lower (82):
Myog Tmem119 Map7d1 Exoc3l Orai1 AI467606 Styxl2 Tbx15 Gm13889 Mmp15 Ccn4 AI464131 Tspan9 Cavin2 Ppp2r3a Id1 Trp63 Ccdc86 Traf4 Sema3a Cdc42ep2 Spry1 Crct1 Gramd1b Mef2d
Chst13 Dusp10 Serpine1 Mymx Nmrk2 Hspb8 Cacng6 Stk17b Adamts1 Dynap Smim5 Ptpre Frmd4a Il33 Smtn Ccnd1 Resf1 Itgb6 Six1 Erbb3 Bcl6 Tac4 Ppargc1b Bex1 Garin3
E2f2 Zfp275 Gpt2 Fgfbp1 Btbd17 Gprc5c Aqp5 Frmpd1 Usp2 Iffo1 Megf10 Alpk2 Mmel1 Dlgap4 Tas1r1 Mylk4 Fhod3 Sh3bp2 S1pr3 Dmp1 Hspb2 Prkaa2 Filip1 Gpd1 Cdk5r1
Fam107a Htr2b Serpinb9b Lmod3 Has2 Lamb3 2900026A02Rik
